Organism: Homo sapiens
Source: Enrichr library LINCS L1000 Chem Pert
Set type: genes differentially expressed after treatment with a drug or compound
Resource: https://clue.io/

Up-regulated or higher (38):
TESC GLUL PNMA8A CYBB CCNB1IP1 PTCH1 RNASE4 SLA FOLR1 FN1 ME2 ZSCAN18 PTGIS UCHL1 AP2B1 HSD11B1 GALC GABARAPL1 ALDH1A1 DAPK1 VCAN PPBP DLK1 TICAM1 H2AC6
CLEC2B IGFBP7 CDKN1B KCTD12 TMEM47 CD163 BHLHE40 ALDH1A3 THBS1 SERPINE1 PLBD1 PTGS1 FCN1

Down-regulated or lower (23):
HLA-DPA1 CDC25A CCND1 EGR1 PTGDS PODXL SYNE3 CEBPA S100A7 EGR3 POSTN POU2AF1 PI3 FASTKD5 GLIPR1 CXCL13 IGKV1-5 DBI SLC38A1 MREG TCFL5 CCNE2 PHLDA2

Gene set: LJP006 MCF7 3H-GDC-0941-10
